Organism: Homo sapiens
Source: Enrichr library LINCS L1000 Chem Pert
Set type: genes differentially expressed after treatment with a drug or compound
Resource: https://clue.io/

Up-regulated or higher (96):
- NPM1 (nucleophosmin 1)
- RNF114 (ring finger protein 114)
- MYO1F (myosin IF)
- ADIPOR2 (adiponectin receptor 2)
- RPAP1 (RNA polymerase II associated protein 1)
- PIGH (phosphatidylinositol glycan anchor biosynthesis class H)
- ADAMTS8 (ADAM metallopeptidase with thrombospondin type 1 motif 8)
- PPP2R5D (protein phosphatase 2 regulatory subunit B'delta)
- ATP6V0E1 (ATPase H+ transporting V0 subunit e1)
- IL2RB (interleukin 2 receptor subunit beta)
- ARID4B (AT-rich interaction domain 4B)
- ITGBL1 (integrin subunit beta like 1)
- DCAF8 (DDB1 and CUL4 associated factor 8)
- GPR22 (G protein-coupled receptor 22)
- CD81 (CD81 molecule)
- QTRT2 (queuine tRNA-ribosyltransferase accessory subunit 2)
- ASMTL (acetylserotonin O-methyltransferase like)
- AGER (advanced glycosylation end-product specific receptor)
- CLCNKB (chloride voltage-gated channel Kb)
- P2RY2 (purinergic receptor P2Y2)
- EIF4E (eukaryotic translation initiation factor 4E)
- CETN1 (centrin 1)
- DUSP7 (dual specificity phosphatase 7)
- CEP97 (centrosomal protein 97)
- EPB41L1 (erythrocyte membrane protein band 4.1 like 1)
- DENND5B (DENN domain containing 5B)
- RBCK1 (RANBP2-type and C3HC4-type zinc finger containing 1)
- BUB1 (BUB1 mitotic checkpoint serine/threonine kinase)
- FKBP1A (FKBP prolyl isomerase 1A)
- DCAF11 (DDB1 and CUL4 associated factor 11)
- DEPDC1 (DEP domain containing 1)
- ADAM17 (ADAM metallopeptidase domain 17)
- P2RY14 (purinergic receptor P2Y14)
- DPYSL4 (dihydropyrimidinase like 4)
- GDF10 (growth differentiation factor 10)
- PRRX1 (paired related homeobox 1)
- DGCR6L (DiGeorge syndrome critical region gene 6 like)
- FGA (fibrinogen alpha chain)
- IPO9 (importin 9)
- FAM53B (family with sequence similarity 53 member B)
- NFIB (nuclear factor I B)
- PARD3 (par-3 family cell polarity regulator)
- IL16 (interleukin 16)
- NRF1 (nuclear respiratory factor 1)
- KDM5B (lysine demethylase 5B)
- ARHGAP28 (Rho GTPase activating protein 28)
- IL6ST (interleukin 6 cytokine family signal transducer)
- HTR3A (5-hydroxytryptamine receptor 3A)
- DIPK2B (divergent protein kinase domain 2B)
- CPM (carboxypeptidase M)
- AK2 (adenylate kinase 2)
- CLOCK (clock circadian regulator)
- HEMK1 (HemK methyltransferase 1, mitochondrial release factors N(5)-glutamine)
- BMP3 (bone morphogenetic protein 3)
- AKR1A1 (aldo-keto reductase family 1 member A1)
- AIF1 (allograft inflammatory factor 1)
- CAPZA2 (capping actin protein of muscle Z-line subunit alpha 2)
- NRBP1 (nuclear receptor binding protein 1)
- ISL1 (ISL LIM homeobox 1)
- APOA1 (apolipoprotein A1)
- LRRC15 (leucine rich repeat containing 15)
- TRMT5 (tRNA methyltransferase 5)
- AASS (aminoadipate-semialdehyde synthase)
- NPR2 (natriuretic peptide receptor 2)
- QKI (QKI, KH domain containing RNA binding)
- TNFRSF11B (TNF receptor superfamily member 11b)
- GPD2 (glycerol-3-phosphate dehydrogenase 2)
- EPS15 (epidermal growth factor receptor pathway substrate 15)
- BHLHE41 (basic helix-loop-helix family member e41)
- ITGA2B (integrin subunit alpha 2b)
- JPH3 (junctophilin 3)
- DPF2 (double PHD fingers 2)
- INHBE (inhibin subunit beta E)
- GNAT1 (G protein subunit alpha transducin 1)
- MTF2 (metal response element binding transcription factor 2)
- ABCC5 (ATP binding cassette subfamily C member 5)
- PDE4DIP (phosphodiesterase 4D interacting protein)
- INPP5D (inositol polyphosphate-5-phosphatase D)
- KIRREL1 (kirre like nephrin family adhesion molecule 1)
- NUP214 (nucleoporin 214)
- PTK2B (protein tyrosine kinase 2 beta)
- API5 (apoptosis inhibitor 5)
- TPI1 (triosephosphate isomerase 1)
- CDH10 (cadherin 10)
- KBTBD2 (kelch repeat and BTB domain containing 2)
- NPM3 (nucleophosmin/nucleoplasmin 3)
- BGN (biglycan)
- ADO (2-aminoethanethiol dioxygenase)
- KLC2 (kinesin light chain 2)
- RBMX (RNA binding motif protein X-linked)
- BLTP1 (bridge-like lipid transfer protein family member 1)
- OPRD1 (opioid receptor delta 1)
- ASPH (aspartate beta-hydroxylase)
- KCNJ12 (potassium inwardly rectifying channel subfamily J member 12)
- DOCK6 (dedicator of cytokinesis 6)
- ASB4 (ankyrin repeat and SOCS box containing 4)

Down-regulated or lower (182):
ABCA12, ABCA6, ABCC6, ABCF1, ABI2, ACSL3, ACSL5, ACTN2, ADAMTS6, ADGRE5, ADPRM, AKT1, ALDH7A1, ANKRD36BP2, AOX1, APBA2, APOBEC1, APOC4, AQP4, ARFGAP1, ARL4C, ART3, ASGR2, ASIC1, ASIC3,
ASRGL1, ATF6, ATP2B3, ATP6V0C, ATP6V0D1, ATP7A, B4GALT6, BAD, BAX, BEGAIN, BMAL1, BRCA2, BRD3, BTF3P11, C19orf53, C3orf36, C8A, CACYBP, CAPN9, CARTPT, CBFA2T2, CCT2, CD14, CD33, CDK14,
CDKN2D, CDR1, CENPC, CEP43, CETN3, CFAP410, CHIC2, CHST4, CMA1, CNGB1, CNOT4, CNOT6, COL14A1, COL4A2, COL6A1, COMMD9, CORO1A, CPA3, CPNE3, CR2, CREBL2, CRIPT, CRK, CRYGB, CRYGC,
CSNK2A2, CTNND1, DCAF7, DCTN1, DDR1, DDX43, DDX5, DEPP1, DIAPH1, DLGAP4, DLK2, DNAJB4, DNAJC9, DOCK2, DPY19L2P2, DRD3, DSG2, E2F1, E2F5, EAF2, EEF1D, EIF1, EML3, ERBB2, ESRRA,
ETNK2, ETS2, EVPL, EXOC7, EXTL1, FADS2, FADS3, FAM120A, FBN1, FBN2, FBXL6, FBXO11, FCER1G, FETUB, FN3K, FNTB, GAR1, GAS6, GATA3, GLOD4, GLRA2, GNB5, GOLPH3L, GPER1, GPRC5B,
GRB10, GRIA3, GTF3C1, GYS1, H3C3, HACD3, HECW1, HFE, HGF, HMOX2, HNF4A, HNRNPA0, HNRNPL, HOXA7, ICA1, ID2, IFRD2, IGHM, IKBKB, IL17RC, KCNJ13, KDM5A, KYAT3, LINC00574, MAPKAPK2,
METRN, MYL9, NAXD, NIBAN1, NOL3, ODR4, P4HA2, PIK3R3, PLCB3, PPBP, PRKACA, PSMD2, PSME1, RPL39L, SDHAF3, SENP6, SLC19A1, SLC25A46, SLC35F2, SNCA, SPTAN1, SRC, TLE1, TMEM260, TPD52L2,
ZMYM2, ZNF79, ZNF8, ZNF821, ZNF83, ZNF862, ZNF91

Gene list: CPC012 VCAP 24H-t5212475-10.0
